# Fkbp4 Knockdown Effect H1975 GSE157826 1

Organism: Homo sapiens
Source: Enrichr library RNAseq Automatic GEO Signatures Human
Set type: genes differentially expressed between conditions of a GEO RNA-seq study

Up-regulated or higher (250):
GJB3, CHMP4C, MOCOS, IER3IP1, IFFO2, BCR, CD24, P2RX5, TMC5, ZNF114, DAPP1, TPM2, F3, MPP1, LAMC2, SMARCA2, DUSP1, FXR2, RPL26, ACADVL, GSKIP, N4BP3, MYL9, LCP1, BIK,
KCTD20, STBD1, ALDH3A2, FLCN, SH2D2A, MRPL33, BASP1, MISP, SGMS1, PLD2, RTN4RL1, PAFAH1B1, RNF182, TMEM65, PRR5L, GPRC5C, ARHGEF16, CSRP1, NTN1, RALB, GATA2, ADORA2B, DHRS2, SACK1G, SCGB3A2,
ETS2, SCOC, GNA15, ARTN, MINK1, PKP3, MAFK, ESRP2, KLHDC7B, DVL2, PFKP, ZBTB4, CAV2, KRT9, SPAG7, PITPNM3, ITGA6, TMEM184A, TMEM11, DHRS3, SH3BGRL2, MTMR12, LINC02693, C12orf75, SPINT2,
ELMO3, EPN2, NES, IL6, NTN4, FLII, TMEM14A, SPECC1, IER3, DSTN, NXN, PCSK7, MDFI, RAP1GAP, PSMB6, OSBP2, TRIM16L, ANXA3, CSTB, GID4, LSR, DSP, MICB, C19orf33, RAP1GAP2,
TXNDC17, RNASEK, ICAM1, GRK5, ARRB2, CCDC190, LGMN, ACTA2, LRRK1, FSCN1, MYO6, EPB41L4B, DBNL, RASGEF1A, NPPB, ST6GALNAC5, GPR39, GSTA1, PPP2R5A, BDKRB1, DMKN, PTGES, ITGB3, IGSF21, ARL6,
CELSR1, ANTXR2, KRT34, PHLDA2, TRAPPC1, SLC12A7, SLC27A3, PLP2, GCNT2, CD70, PRMT2IP, NIBAN1, DNAH17, TAGLN, BTF3L4, MZT1, LRRC75A, TGFA, TUBAL3, ALDH1B1, KRT17, SPOCD1, PROSER2, RABEP1, HIP1R,
SDC1, RHPN2, MAD1L1, MEGF6, PFN2, MYH9, MFSD12, HOMER2, TMEM256-PLSCR3, CYP1A1, CPT1A, DLX3, CYSTM1, MAP2K3, HSBP1L1, TPD52, PITPNA, LAMB3, KLF2, CALB2, CNTROB, ITGA5, TIPARP, SERP1, ABR,
MPRIP, SNHG32, IFNLR1, TRIB3, LLNLR-285B5.1, AC234582.1, GJA3, TRIM16, USP43, INPP5K, ABCB9, RASSF7, TUBB2A, KIF3C, RNF167, F2RL1, GPER1, RCHY1, KCNH2, PLEKHA7, NEDD4, CLIC3, PRDM9, NCEH1, EPPK1,
MYO9B, ACTG2, BTF3L4P2, TLE3, FGF1, CSF1R, SLC43A2, GRB10, LIMA1, PIGL, MGLL, JAG2, NRIP3, TRIM29, FGD3, SAT2, RPE65, SEMA7A, HBEGF, FHOD3, KCNK5, RHOB, ITPK1, CD68, DAB2IP,
PFN1, CDKN1A, SPANXB1, GBE1, RCAN3, RALA, RELL2, PARP12, ZNF185, ACTG1, CAB39, TVP23B, FHL1, CDCP1, TTC19, ARHGAP22, KRT16, TSPAN13, PRSS3, RAB11FIP5, TMPRSS15, MYO1C, JADE2, MGAM, HSPB1

Down-regulated or lower (250):
SIX1, INTS6L, RASSF9, SH3PXD2A, CDK14, CCDC85A, IRX3, RAB36, ATP11C, COL18A1, ZNF214, SOX4, FDCSP, ZNF704, TMEM170B, KCTD12, ACOT2, AREL1, CCDC3, MIDEAS, PHF6, ERG28, ANK1, FMR1, CTD-3088G3.8,
SRGN, COL3A1, CDH11, CBX5, DKK1, GCNT1, LYPD6, SLC39A9, ADAMTSL1, ZNF618, SPARC, CLU, PLA2G4A, ZNF629, TBL1X, KLHL26, MAMLD1, H2BC5, RHOBTB1, PAQR4, CFAP91, PKN3, CPA4, PSKH1, INTS2,
AP1G1, CDK5RAP2, ROS1, TLE4, SIRPA, WDR90, NPTXR, COL27A1, OBSL1, SCG2, MRAS, COL5A2, COL12A1, SGK1, HTRA1, ZSCAN31, FBXO32, TRIM32, ZBED3, MN1, PIK3R3, ZNF362, ETNK1, GUCY1B1, CADPS2,
MEX3A, EIF4EBP2, STRBP, GPRC5B, PRSS12, UQCRC2, FOXF1, PABIR2, ENPP4, PTCH1, SETX, CDR2, ACSL5, TMED8, FRAS1, SLC23A2, BBS1, ERCC4, PCDHGB5, PRKD1, DIO2, AC002398.9, HAS2, SYCE2, HMGB3,
TLR3, MEGF9, BMP4, CLMP, LIN52, ITGA1, ACTB, SNAP25, COL6A3, KLHL22, ZNF219, CD99L2, CXCL1, PCDHA11, SIPA1L1, DOCK11, PALM2AKAP2, DEPTOR, CCNJL, KLHL4, BHLHE41, VIPAS39, PRRC2B, WNT5A, CLDN11,
PCDHB14, IGFBP7, PCDHB8, ICOSLG, METRN, SPART, GLI3, NRARP, SLC2A6, TNRC6A, TENM3, FAM120C, ZNF510, ARHGAP17, MT1X, ANKRD10, LTBP3, PCDHB13, CFDP1, NEK9, PDPR, LSM14B, CHDH, YLPM1, ALG10,
NNT, TLR4, STAG2, CREBBP, CIPC, ANGEL1, APOC1, MBNL3, ZNF768, GLI2, LRRCC1, BICC1, AFG2A, TNIK, VCAN, PCDHA10, C1S, FKBP4, KITLG, TXNDC16, GASK1B, BRD3OS, HNMT, MRTFB, EFEMP1,
LDOC1, PAPPA, CPE, FUT8, FRMD6, ZEB2, GDAP1, ENTPD5, TOGARAM1, TBX15, FLRT2, MAGEE1, PCDHGB1, DEPDC1, BRD3, NEMF, CAMK1D, NR2F1, KIRREL1, SLC16A7, NECTIN3, SLC22A3, ST6GAL1, CXCL5, HMG20A,
NDRG2, FAT4, NREP, ZNF503, TBCK, ATF7IP2, ZNF22, PHC1, TTLL5, CYB5R2, IFNGR1, VASH1, SLC27A2, TMED10, CFP, ARMCX5, EMP1, TNFAIP2, AXIN2, CXCL6, NCS1, TBC1D2B, SOX12, RTL8B, C5,
TDO2, CFAP263, H2BC12, PYGO1, KATNIP, CCN3, IRS2, PAK6, CPS1, CEMIP, GPRC5A, PTPRK, ALDH5A1, VMA21, POGLUT2, TMEM185A, TNFRSF11B, NEBL, PBX1, IGFBP3, ABI3BP, DPYD, RNF166, IL6ST, ZBTB6

Study: GSE157826
